Organism: Homo sapiens
Source: Enrichr library LINCS L1000 Chem Pert
Set type: genes differentially expressed after treatment with a drug or compound
Resource: https://clue.io/

Up-regulated or higher (92):
- EGF (epidermal growth factor)
- CYFIP1 (cytoplasmic FMR1 interacting protein 1)
- ITPKA (inositol-trisphosphate 3-kinase A)
- UCP3 (uncoupling protein 3)
- ABCC6 (ATP binding cassette subfamily C member 6)
- CD82 (CD82 molecule)
- PPP1R7 (protein phosphatase 1 regulatory subunit 7)
- G6PC2 (glucose-6-phosphatase catalytic subunit 2)
- DYNC1LI2 (dynein cytoplasmic 1 light intermediate chain 2)
- CIB2 (calcium and integrin binding family member 2)
- HSPA1A (heat shock protein family A (Hsp70) member 1A)
- CBLB (Cbl proto-oncogene B)
- LDLR (low density lipoprotein receptor)
- RAB11FIP2 (RAB11 family interacting protein 2)
- DPT (dermatopontin)
- CAPRIN2 (caprin family member 2)
- ASS1 (argininosuccinate synthase 1)
- ATP11A (ATPase phospholipid transporting 11A)
- ST3GAL5 (ST3 beta-galactoside alpha-2,3-sialyltransferase 5)
- ASRGL1 (asparaginase and isoaspartyl peptidase 1)
- ZNF512B (zinc finger protein 512B)
- HNRNPL (heterogeneous nuclear ribonucleoprotein L)
- TMEM255A (transmembrane protein 255A)
- FEN1 (flap structure-specific endonuclease 1)
- CD55 (CD55 molecule (Cromer blood group))
- CHL1 (cell adhesion molecule L1 like)
- MAPKBP1 (mitogen-activated protein kinase binding protein 1)
- GAPDH (glyceraldehyde-3-phosphate dehydrogenase)
- TGM2 (transglutaminase 2)
- CPNE6 (copine 6)
- CMTM6 (CKLF like MARVEL transmembrane domain containing 6)
- UTP25 (UTP25 small subunit processome component)
- EPB41L1 (erythrocyte membrane protein band 4.1 like 1)
- NR0B2 (nuclear receptor subfamily 0 group B member 2)
- PTPRF (protein tyrosine phosphatase receptor type F)
- DCUN1D4 (defective in cullin neddylation 1 domain containing 4)
- CD47 (CD47 molecule)
- CASQ2 (calsequestrin 2)
- CAMK2B (calcium/calmodulin dependent protein kinase II beta)
- ALMS1 (ALMS1 centrosome and basal body associated protein)
- ABHD5 (abhydrolase domain containing 5, lysophosphatidic acid acyltransferase)
- AKAP13 (A-kinase anchoring protein 13)
- GLO1 (glyoxalase I)
- MBNL1 (muscleblind like splicing regulator 1)
- TNFRSF11B (TNF receptor superfamily member 11b)
- SGF29 (SAGA complex associated factor 29)
- ATP6V0A2 (ATPase H+ transporting V0 subunit a2)
- EPS8L2 (EPS8 signaling adaptor L2)
- ZZEF1 (zinc finger ZZ-type and EF-hand domain containing 1)
- OLFML2B (olfactomedin like 2B)
- CLCNKB (chloride voltage-gated channel Kb)
- AAK1 (AP2 associated kinase 1)
- ESR2 (estrogen receptor 2)
- AFF1 (ALF transcription elongation factor 1)
- EPCAM (epithelial cell adhesion molecule)
- ALDH3B1 (aldehyde dehydrogenase 3 family member B1)
- NR3C2 (nuclear receptor subfamily 3 group C member 2)
- NUDT7 (nudix hydrolase 7)
- DICER1 (dicer 1, ribonuclease III)
- CHRNA2 (cholinergic receptor nicotinic alpha 2 subunit)
- NR0B1 (nuclear receptor subfamily 0 group B member 1)
- GYG2 (glycogenin 2)
- PCNX4 (pecanex 4)
- TGFB2 (transforming growth factor beta 2)
- DOCK9 (dedicator of cytokinesis 9)
- GTF2H3 (general transcription factor IIH subunit 3)
- AREG (amphiregulin)
- LIMK2 (LIM domain kinase 2)
- KCNK15 (potassium two pore domain channel subfamily K member 15)
- XK (X-linked Kx blood group antigen, Kell and VPS13A binding protein)
- KAZN (kazrin, periplakin interacting protein)
- DNTTIP2 (deoxynucleotidyltransferase terminal interacting protein 2)
- CUL3 (cullin 3)
- DUT (deoxyuridine triphosphatase)
- NOP14-AS1 (NOP14 antisense RNA 1)
- GPAA1 (glycosylphosphatidylinositol anchor attachment 1)
- ADPRM (ADP-ribose/CDP-alcohol diphosphatase, manganese dependent)
- CXCR3 (C-X-C motif chemokine receptor 3)
- NR3C1 (nuclear receptor subfamily 3 group C member 1)
- SLC25A4 (solute carrier family 25 member 4)
- CDK10 (cyclin dependent kinase 10)
- CHCHD7 (coiled-coil-helix-coiled-coil-helix domain containing 7)
- HAT1 (histone acetyltransferase 1)
- SNRPD3 (small nuclear ribonucleoprotein D3 polypeptide)
- AGER (advanced glycosylation end-product specific receptor)
- CENPN (centromere protein N)
- HNF4A (hepatocyte nuclear factor 4 alpha)
- ECEL1 (endothelin converting enzyme like 1)
- MAPRE3 (microtubule associated protein RP/EB family member 3)
- ZRSR2 (zinc finger CCCH-type, RNA binding motif and serine/arginine rich 2)
- MYCBP (MYC binding protein)
- C2CD2L (C2CD2 like)

Down-regulated or lower (88):
- AASS (aminoadipate-semialdehyde synthase)
- ACADL (acyl-CoA dehydrogenase long chain)
- ADAMTS7 (ADAM metallopeptidase with thrombospondin type 1 motif 7)
- ADH5 (alcohol dehydrogenase 5 (class III), chi polypeptide)
- AP3S2 (adaptor related protein complex 3 subunit sigma 2)
- APEH (acylaminoacyl-peptide hydrolase)
- APOE (apolipoprotein E)
- ARID5B (AT-rich interaction domain 5B)
- ASMTL-AS1 (ASMTL antisense RNA 1)
- ASPN (asporin)
- ATP2B4 (ATPase plasma membrane Ca2+ transporting 4)
- ATP6AP2 (ATPase H+ transporting accessory protein 2)
- ATXN7L1 (ataxin 7 like 1)
- AVPR1A (arginine vasopressin receptor 1A)
- BHLHE41 (basic helix-loop-helix family member e41)
- BIN3-IT1 (BIN3 intronic transcript 1)
- BNC2 (basonuclin zinc finger protein 2)
- BRD3OS (BRD3 opposite strand)
- BSPRY (B-box and SPRY domain containing)
- CA4 (carbonic anhydrase 4)
- CALM3 (calmodulin 3)
- CARMIL1 (capping protein regulator and myosin 1 linker 1)
- CBR3 (carbonyl reductase 3)
- CCND3 (cyclin D3)
- CCR9 (C-C motif chemokine receptor 9)
- CDC14B (cell division cycle 14B)
- CENPC (centromere protein C)
- CLEC16A (C-type lectin domain containing 16A)
- COQ8A (coenzyme Q8A)
- CPM (carboxypeptidase M)
- CTF1 (cardiotrophin 1)
- CTRL (chymotrypsin like)
- CUL4B (cullin 4B)
- DDX19A (DEAD-box helicase 19A)
- DDX4 (DEAD-box helicase 4)
- DICER1 (dicer 1, ribonuclease III)
- DKK3 (dickkopf Wnt signaling pathway inhibitor 3)
- DSN1 (DSN1 component of MIS12 kinetochore complex)
- EED (embryonic ectoderm development)
- ELAC1 (elaC ribonuclease Z 1)
- EML3 (EMAP like 3)
- ENPP1 (ectonucleotide pyrophosphatase/phosphodiesterase 1)
- ERAP1 (endoplasmic reticulum aminopeptidase 1)
- FAM149B1 (family with sequence similarity 149 member B1)
- FBXL12 (F-box and leucine rich repeat protein 12)
- FCGBP (Fc gamma binding protein)
- FDFT1 (farnesyl-diphosphate farnesyltransferase 1)
- FLJ42627 (uncharacterized LOC645644)
- FOXC2 (forkhead box C2)
- FUS (FUS DNA/RNA binding protein)
- GABRA4 (gamma-aminobutyric acid type A receptor subunit alpha4)
- GATA3 (GATA binding protein 3)
- GBX2 (gastrulation brain homeobox 2)
- GPC4 (glypican 4)
- GPHN (gephyrin)
- GTF2E2 (general transcription factor IIE subunit 2)
- HDAC6 (histone deacetylase 6)
- HEMK1 (HemK methyltransferase 1, mitochondrial release factors N(5)-glutamine)
- HFE (homeostatic iron regulator)
- ICAM3 (intercellular adhesion molecule 3)
- IGHM (immunoglobulin heavy constant mu)
- IPO13 (importin 13)
- JADE2 (jade family PHD finger 2)
- JPT2 (Jupiter microtubule associated homolog 2)
- KAT6A (lysine acetyltransferase 6A)
- KCNK5 (potassium two pore domain channel subfamily K member 5)
- KDR (kinase insert domain receptor)
- KIF14 (kinesin family member 14)
- KIF5C (kinesin family member 5C)
- KLHL21 (kelch like family member 21)
- LRP10 (LDL receptor related protein 10)
- LRRC15 (leucine rich repeat containing 15)
- MNAT1 (MNAT1 component of CDK activating kinase)
- NNT (nicotinamide nucleotide transhydrogenase)
- OR2W1 (olfactory receptor family 2 subfamily W member 1)
- OXA1L (OXA1L mitochondrial inner membrane insertase)
- PPAT (phosphoribosyl pyrophosphate amidotransferase)
- PPP1R17 (protein phosphatase 1 regulatory subunit 17)
- RAC2 (Rac family small GTPase 2)
- SFN (stratifin)
- SH3BP5 (SH3 domain binding protein 5)
- SKIC2 (SKI2 subunit of superkiller complex)
- SMNDC1 (survival motor neuron domain containing 1)
- STAT3 (signal transducer and activator of transcription 3)
- STAT5B (signal transducer and activator of transcription 5B)
- TMCO1 (transmembrane and coiled-coil domains 1)
- USP14 (ubiquitin specific peptidase 14)
- ZNF586 (zinc finger protein 586)

Gene set: CPC015 HEPG2 6H-daunorubicin hydrochloride-10.0
